# MCF7 MLN8054 10UM 24H

Organism: Homo sapiens
Source: Enrichr library Sciplex Drug Perturbation Signatures 2025
Set type: genes differentially expressed after treatment with a drug or compound
Resource: https://jaspar.elixir.no/

Up-regulated or higher (500):
EZR, YDJC, THRB, RAB11FIP1, UBE3D, PBX1, RPL30, FHIT, ZDHHC14, DST, CALR, CLMN, NCEH1, RPL37, RPS16, MCRS1, XPC, ABAT, LRRC47, PPDPF, CMYA5, TRRAP, ZNF609, BID, SYNJ2BP,
ABL2, UBR5, GORASP2, NPTN, USP3, FTH1, SERF2, SMARCA4, UBE2H, CLDN3, MYO1B, COX6C, ARHGAP24, IFI27, CERS2, SMIM14, PLK1, UGDH, EEFSEC, ALDH7A1, RPL32, LY6E, SACK1H, TBC1D9B, RPL36,
GPD1L, FOSL1, SKP1, MACROH2A1, ZNRF1, EPHA6, LRRC69, STAT3, UBA52, R3HCC1L, RHOC, INSR, AP2M1, RPS9, BTG2, AKAP11, CCDC6, RPS21, ATP5MF, PTPN12, KMT5B, YY1AP1, EGR1, DEPDC1B, TUT7,
CUX1, PKIB, ALCAM, KIAA1217, ST3GAL1, IDS, EDC3, SLC38A10, TMOD3, KMT2C, AGAP1, LARP1B, CLASP2, AK3, ACTG1, RAB10, HADHB, ARL15, RPS15A, KLRG2, PPM1D, RPS29, MEIS1, ADAMTS19, PPP3CA,
RPL7A, FXYD3, SEPTIN9, REL, PPIC, SFXN1, BCAS3, ECE1, LRMDA, MDM2, CRIP2, FRYL, FTL, AFF1, UXS1, LTBP1, CALCR, EPB41L5, IQANK1, CSAD, SMURF1, DTNA, BAZ2B, RFX3, HDAC8,
COPE, RPL15, NHP2, JPT1, RSL24D1, LRP11, KRT80, CCDC88C, HSH2D, MAP2K4, ABCC3, IER3, ARFGAP1, LPIN1, KCNK6, CCNG2, SYTL2, GDF15, STARD10, WWP1, MYL12B, SLC6A14, CCDC85C, CABLES1, RPSA,
MYH9, GRK4, METTL2B, TASP1, HOOK2, ZNF512B, BSG, RASAL1, FRAS1, CTBP2, PCBP2, FAR1, SREBF2, LRRFIP2, PRSS23, TIMP3, PPA2, MORF4L2, DHX33, KDM5B, PYCR1, POTEF, RPS24, HNRNPH1, RPL37A,
CLOCK, MXD4, XIAP, PPP3CC, DNM2, ITPK1, CA12, TFDP2, TMEM144, MYL6, FNBP4, RNF223, LDHD, HSP90B1, MLPH, GTF3A, ZBTB11, ATP5F1C, DDB2, DAPK2, ATXN1, MDK, ASCC3, ERBB4, RPS18,
DNPEP, PITRM1, KDM4B, RPL38, RAD23B, ASTN2, CST3, PREX1, ANKRD11, HDGFL3, RPS5, POLR2L, CTSH, RPS23, ITCH, ZMYND8, UNC13D, VGLL4, ERC2, USP34, DENND2C, HS3ST3A1, RPL18, ZSWIM6, MAP7,
ERBB3, ZCCHC7, TRPC4AP, SPTSSB, ROBO1, MYADM, KLK11, LDLR, CDPF1, NIBAN2, BCAS4, RPL36AL, KDM4C, TPD52, TMEM41B, TMEM178B, LYPD6B, TAB2, PRR11, BCL2L1, CATSPER2, EIF4G2, CHCHD2, SCCPDH, WARS1,
CREM, KIF14, ELF3, RPL4, MUC5AC, FGF13, NHERF1, SLC2A1, SMAD3, SLC20A2, DUSP4, MPP2, PPM1H, FAU, ITGB5, H2AZ2, COPB2, MAPK10, ORAI2, COG5, SPTBN1, DDRGK1, MUC5B, SLC9A1, SVIL,
PAWR, PLAA, RMND5B, PLK2, CBR4, CMBL, ZMYM5, LMBR1, STK39, FN1, MIDEAS, ELOVL6, GNA14, CAPN8, KPNA2, AHCYL1, BUD23, TBC1D9, SPATS2L, LDAF1, NCOR2, RECQL5, ARID1B, RBM47, COBL,
TSC22D2, FOXO3, NAV1, CALML5, GPRC5A, BAIAP2L1, TBX2, TUBB4B, VPS35L, KRT19, FDXR, PSMD6, MGMT, BMPR1B, GLRA3, SCRN1, FLOT1, NSMCE1, ARRB1, RPL39, MYO5B, TFF1, PRKD2, PPIB, SEC24D,
FUT8, LPP, RPS11, SEC62, KAZN, TMSB10, LGALS3, CTTN, RPL12, AFF4, PDLIM5, TPD52L1, RARS2, GPR160, NAV2, PTPRE, FRK, PTPRK, RBPMS, RPS17, PIK3CB, SF3B1, POLK, MVD, RPL13A,
MED13L, MAML3, STC2, PRDX1, PRMT3, KRT8, CTSB, EEIG1, RPL19, WDR45, ACOX1, RPL28, SEMA3B, ACSS3, CAPNS1, NECTIN2, PLEKHB2, ATP5F1E, RPS19, RNF10, MON2, GNGT1, LDAH, UBE2E2, SQSTM1,
BASP1, SHISA5, TAOK3, SRGAP1, RPL18A, FASN, PHACTR2, CDC42, ZFHX3, PICALM, NEK10, COPA, BICD1, MRPL13, ADRM1, DSCAM, GAPDH, NUMB, STARD13, RHOD, PROSER2, ANXA2, SSR1, ADPGK, NCOA4,
SCFD2, THSD4, PRAG1, MGST1, NRP1, H3-3B, MYL12A, FKBP2, PSME4, SERPINA2, NVL, SAPCD2, EWSR1, ABLIM1, UBL4A, GSN, PTPRN2, TPM4, ESYT2, PLCB1, TRAK1, CLDN4, QPRT, CD81, NDUFS5,
SPATA13, LAMA4, RPL31, EPB41L1, HACD2, CREB3L2, KALRN, RCOR3, TPX2, SRSF3, SAMD12, CHCHD5, EMCN, RPLP1, MAP4K3, MYOF, GAN, LEMD3, MTSS1, OPN3, IRF2BPL, NRIP1, METTL21A, DNMBP, LOC112694756,
ASAP1, WDR44, KRT18, SGPP1, IFITM3, AURKA, LARP4, RPS12, N4BP3, NFIB, ATP6AP1, BABAM2, MRTFA, OAZ1, PAPSS2, LCOR, PRKCE, LARP4B, RPS15, LMNB2, PTMA, TJP1, TRIP6, IFI6, OVOL2,
EIF2B2, RPS27, MANBA, ACTN4, SERPINA3, CNNM2, GNAI2, POLR1D, CUEDC1, ACYP2, TOB1, FOXA1, RPLP2, MBNL1, ZFYVE21, NEK1, GSE1, BCAS1, EEF2, MTA3, MAN1A1, ZNF703, BUB3, EXD3, INPP4B

Down-regulated or lower (496):
ABCA3, ABCA5, ABCC5, ABHD12, ADAR, ADCY1, ADCY9, ADGRG6, AGO3, AGR2, AGTPBP1, AHCTF1, AKAP13, AKAP9, AMBRA1, ANKLE2, ANKRD27, ANKS1B, ANO6, AOPEP, APBB2, APPBP2, AREG, ARHGAP35, ARID1A,
ARID5B, ARPC2, ASXL2, ATAD2, ATP1B1, ATP9A, ATRX, ATXN2, ATXN2L, ATXN7, ATXN7L3B, AVL9, AZIN1, BARD1, BAZ1A, BCAS2, BFAR, BIRC6, BLZF1, BMP7, BMPR2, BPTF, BRCA1, BRCA2, BRD2,
BRD4, BRIP1, BRWD1, BTRC, CACNG4, CACUL1, CADPS2, CANX, CBFA2T2, CBFB, CCT3, CDC42BPA, CDK5RAP2, CDKAL1, CDV3, CELF1, CELSR2, CENPP, CEP350, CHCHD3, CHD1, CHD4, CHEK2, CLIC4, CLN6,
CLTC, COMMD10, COPS3, CPSF7, CREBBP, CSE1L, CTCF, CTNNA1, CTNND2, CUL2, CYRIB, DAG1, DCAF10, DCDC2, DCPH1, DDX17, DGKH, DIAPH1, DIP2A, DIP2C, DLGAP3, DNA2, DNAJC1, DNAJC11, DNAJC22,
DNM1L, DNMT1, DOCK6, DSPP, DYM, DYNC1H1, DYNC1LI2, E2F6, EDRF1, EEF1A2, EHBP1, EIF2AK2, EIF3A, EIF3E, EIF4B, EIF4G1, EIF4G3, ELOF1, ELOVL1, ELP2, EMP2, ENO1, ENOSF1, EPB41, EPB41L2,
EPC1, ESR1, EVL, EXOC6B, FAF1, FAM120A, FANCA, FANCI, FANK1, FBP1, FERMT2, FHIP1A, FKBP3, FKBP4, FMN1, FOXN3, FRMD5, FTO, FUS, GALK2, GALNT11, GALNT6, GATA3, GATAD2A, GATAD2B,
GDNF, GFRA1, GGA2, GINS2, GLG1, GLO1, GLYR1, GNAS, GNB5, GPATCH8, GPR137C, GRB2, GRHL2, GTF2IRD1, H4C3, HACD3, HCFC1, HDAC4, HDLBP, HECTD1, HELZ, HELZ2, HERC1, HIP1, HLCS,
HMCES, HMGB1, HNRNPA2B1, HNRNPC, HNRNPR, HNRNPU, HNRNPUL1, HP1BP3, HS6ST3, HSCB, HSP90AB1, HSPA5, HSPB1, HUWE1, IGFBP5, IGSF3, ILF3, IMMP2L, INTS2, IQCB1, IQGAP1, ITPRID2, ITSN2, IVD, JARID2,
JMJD1C, KANSL1L, KDM2A, KDM3B, KDM5A, KHDRBS1, KIAA1671, KIF2A, KIF3B, KMT2A, KNTC1, KPNB1, KTN1, KYNU, LARGE1, LLGL2, LMNB1, LMX1B, LPCAT1, LRP1B, LRPAP1, MACROD2, MAGED2, MAGI3, MAL2,
MALRD1, MAP3K2, MAP3K20, MAP3K3, MAP3K4, MAP4, MARCHF7, MAST4, MASTL, MAVS, MBOAT7, MCM7, MCM9, MDGA2, MED12L, MEF2A, MGP, MIS18BP1, MKI67, MLEC, MMS19, MNX1, MPHOSPH8, MPP3, MTDH,
MTF2, MTR, MYO5A, MYO5C, MYO6, MYO9A, NAP1L1, NCAPG2, NCKAP5, NCOA3, NECAB1, NEDD4, NFATC2, NINL, NIPAL2, NIPBL, NOP58, NOTCH3, NPDC1, NPNT, NRCAM, NRG3, NSMCE2, NT5C3A, NTN1,
NUCKS1, NUDT3, NUP107, NUP160, NUP188, NUP98, OGA, OSBPL9, P4HB, PABPC1, PACS2, PAN3, PAPOLA, PARD3, PARD6B, PATJ, PBX3, PCBP3, PCED1B, PCMT1, PCNT, PDIA3, PDXK, PDZD8, PDZRN3,
PEAK1, PFKL, PFN1, PHC3, PHF12, PHIP, PIEZO1, PIK3R1, PITPNB, PITPNC1, PKM, PLEKHH1, PLOD3, PLXDC2, PMEPA1, POGZ, POLR1A, POLR2A, POM121C, PPHLN1, PPIG, PPM1G, PPP1R12A, PPP2R3C, PPP4R1,
PPP6R3, PRICKLE2, PRKCA, PRKD1, PRKDC, PRKG1, PRPF8, PRRC2B, PSEN1, PSMC5, PTBP2, PTK2, PTPN1, PUS7, R3HDM2, RAB11FIP3, RAB30, RAB31, RAB6A, RABGAP1, RABGAP1L, RABL6, RAD9A, RALGPS2, RANBP17,
RAPGEF1, RASSF8, RBFOX2, RBL1, RBM39, RCC1, RERG, RFC2, RFWD3, RHOBTB3, RIN2, RLF, RMND1, RNF115, RNF121, RNF169, RNF213, RNF216, RNGTT, RNPS1, RPRD1A, RPS2, RPS25, RPS6KB1, RREB1,
RSF1, RTF1, RTF2, S100A10, SATB2, SBNO1, SCAPER, SDK1, SEC11A, SELENOI, SENP1, SET, SETD5, SFMBT1, SGCG, SH3BGRL, SHANK2, SIDT1, SIK3, SIPA1L1, SLC1A5, SLC24A3, SLC25A15, SLC25A16, SLC25A24,
SLC38A1, SLC39A6, SLC7A2, SLC9A7, SLF2, SMC4, SMIM44, SMYD3, SND1, SORCS1, SOS1, SOS2, SPAG9, SPTAN1, SQLE, SRGAP2, SRRM1, SRRM2, SRSF4, STK10, SULF2, SYCP2, SYNE2, SYT1, TACC1,
TAF7, TANC2, TASOR2, TBC1D5, TCF12, TCF7L2, TEAD1, TENM3, TENT2, TET3, TEX2, TGOLN2, THBS1, THRAP3, TLK2, TMBIM6, TMEM132A, TMEM150C, TMEM184C, TMEM64, TMPO, TMTC2, TNRC18, TOP1, TP53,
TPM3, TRA2A, TRAPPC8, TRAPPC9, TRERF1, TRIM25, TRIM33, TRIM37, TRIP11, TRIP12, TRPS1, TTC3, TTF2, TUBA1B, TUBD1, TUG1, TULP4, UBA2, UBAP2L, UBE2D2, UBE4B, ULK2, UNK, USP1, USP14,
USP32, USP37, UTRN, VPS13A, VPS13B, VTI1A, WASF2, WDR47, WWOX, YWHAB, YWHAE, ZER1, ZFP36L1, ZFP64, ZHX3, ZMYND11, ZNF124, ZNF254, ZNF367, ZNF638, ZRANB3
